Organism: Homo sapiens
Source: Enrichr library RNA-Seq Disease Gene and Drug Signatures from GEO
Set type: genes differentially expressed between conditions of a GEO RNA-seq study
Resource: http://www.ncbi.nlm.nih.gov/geo/

Up-regulated or higher (498):
ADAM15, ADGRG1, AGRN, AHCY, ALYREF, ANP32B, ANXA1, ANXA11, ANXA2, ANXA4, AP2B1, APH1A, APOL1, ARF4, ARL6IP4, ARPC1B, ARPC3, ATP1A1, ATP1B1, ATP5F1C, ATP5F1E, ATP6V0E1, BANF1, BOD1, BOP1,
BSG, BTF3, C19orf48P, CACNG6, CALM2, CALM3, CALR, CALU, CAST, CBX1, CBX3, CCN2, CCND1, CCT5, CD151, CD59, CD81, CDC20, CDC42EP1, CDK16, CDK2AP1, CDK4, CDK5RAP3, CDKN2A, CDT1,
CDV3, CEBPB, CERS2, CFL1, CHCHD2, CHCHD3, CISD3, CKS1B, CLDN1, CLDN4, CLIC1, CNBP, CNP, COLGALT1, COTL1, COX7C, CPNE1, CSDE1, CSE1L, CSN3, CSNK1A1, CTSC, CTSD, CTSZ, CXCL1,
CYCS, CYRIB, DAG1, DBI, DDAH1, DDR1, DDX39B, DHCR24, DYNC2I2, E2F1, EEF1D, EFNA5, EIF1, EIF2AK1, EIF3B, EIF3C, EIF3D, EIF3E, EIF4A1, EIF5, EIF5A, EIF5B, ELF3, ELOB, EPCAM,
ERBB2, ERGIC1, ERP29, ETS2, F2RL1, FBL, FDCSP, FGFR4, FKBP4, FLNA, FLOT1, FST, FTH1, FTL, FUS, FXR1, GABRP, GALNT1, GCSH, GIPC1, GLO1, GMPS, GNAS, GPAA1, GPC1,
GPI, GPRC5B, GPX2, GRB7, GRK2, GSTP1, H1-0, H1-10, H2AZ2, H3-3A, H3-3B, HDAC1, HDGF, HINT1, HIP1R, HLA-B, HLA-C, HMGB1, HMGB2, HMGCS1, HNRNPA0, HNRNPA1, HNRNPA2B1, HNRNPA3, HNRNPAB,
HNRNPD, HNRNPH1, HNRNPL, HNRNPM, HNRNPU, HSP90AA1, HSP90AB1, HSPA1B, HSPA8, HSPB1, HSPD1, HSPE1, HSPG2, ID1, IFI6, IGFBP3, IL1RAP, IPO7, ITGA6, ITGB4, ITPR3, JAG1, JUP, KARS1, KIF1C,
KLK6, KPNA4, KPNB1, KRT10, KRT13, KRT18, KRT23, KRT8, LAD1, LAMC2, LAPTM4B, LCN2, LDHA, LDHB, LGALS3, LGALS4, LIF, LIPH, LLGL2, LMAN2, LMNA, LMNB2, LRRFIP1, LSM4, LSM5,
LSR, LY6E, LYPD1, MAL2, MATR3, MCM2, MCM3, MCM5, MCM7, METRN, MGAT4B, MICALL1, MICB, MIEN1, MLEC, MLLT6, MMP15, MPRIP, MRPL45, MSMO1, MT-CO3, MT-ND2, MT-ND3, MT-ND6, MTHFD2,
MTRNR2L12, MYADM, MYBL2, MYC, MYH14, MYH9, MYL12B, MZT2B, NACA, NAP1L1, NAPRT, NASP, NBL1, NCOR2, NEFL, NFE2L1, NIBAN2, NME2, NOP58, NPM1, NQO1, NUCKS1, NUCLEOLIN, NUDC, NUP210,
NUTF2, OAZ1, ORMDL3, PA2G4, PABPC1, PABPC4, PAICS, PCBP2, PCNA, PCSK9, PDCD5, PEBP1, PHB1, PICALM, PIEZO1, PKMYT1, PKN1, PKP3, PLAAT3, PLEC, PLOD3, PLP2, PLSCR1, PLXND1, PMEPA1,
POLD2, POLE, PPA1, PPDPF, PPIA, PPIF, PPM1G, PPP1CC, PPP6R1, PRDX1, PRDX6, PRELID1, PRMT1, PRRC2A, PSMA1, PSMA7, PSMB3, PSMD3, PTGES3, PTMA, PTP4A1, PTPRF, PTPRU, PYGB, RAB7A,
RABL6, RAC1, RACK1, RALY, RAN, RANBP1, RBCK1, RCC1, RCN1, RECQL4, REPIN1, RHOA, RNF145, RNPS1, RPL10, RPL10A, RPL11, RPL12, RPL13, RPL13A, RPL14, RPL17, RPL18, RPL18A, RPL19,
RPL21, RPL22, RPL23, RPL23A, RPL23AP42, RPL24, RPL26, RPL27, RPL27A, RPL28, RPL29, RPL3, RPL30, RPL31, RPL32, RPL34, RPL35, RPL35A, RPL36, RPL36A, RPL37, RPL37A, RPL38, RPL39, RPL4,
RPL41, RPL5, RPL6, RPL7, RPL7A, RPL8, RPLP1, RPLP2, RPN2, RPS10, RPS11, RPS12, RPS13, RPS14, RPS15, RPS15A, RPS16, RPS17, RPS18, RPS19, RPS2, RPS21, RPS23, RPS24, RPS25,
RPS27, RPS27A, RPS28, RPS29, RPS3, RPS3A, RPS4X, RPS5, RPS6, RPS7, RPS8, RPSA, RRM2, RTN3, S100A10, S100A11, S100A6, S100P, SCD, SCRIB, SDC1, SELENOW, SERBP1, SERPINA3, SET,
SFPQ, SKP1, SLC12A2, SLC20A1, SLC25A1, SLC25A10, SLC25A3, SLC25A39, SLC2A4RG, SLC3A2, SLC44A2, SLC7A5, SMARCE1, SMPD4, SMS, SNRNP70, SNRPD2, SNRPD3, SNRPF, SOD1, SOD3, SOX9, SPATS2L, SPINT2, SPP1,
SRPRA, SRSF3, SSRP1, SSU72, ST13, ST14, STARD3, STMN1, STOML2, SUB1, SUMO2, SYNCRIP, SYPL1, TAF15, TALDO1, TAP2, TAPBP, TCOF1, TCP1, TESC, TFRC, TGFBI, TGOLN2, THBS1, THEM6,
TIMP2, TK1, TKT, TMA7, TMBIM6, TMED9, TMEM123, TMEM54, TMPO, TMSB10, TMSB4X, TNFRSF12A, TOMM20, TOMM40, TONSL, TOP2A, TPD52L2, TPM1, TPM3, TPT1, TPX2, TRAP1, TRIM28, TSPAN15, TUBA1B,
TUBA1C, TUBB, TUBB4B, TUFM, TXN, UBA52, UBE2S, UQCRH, UQCRQ, VAT1, VDAC2, WASF2, WDR18, XRCC6, YARS1, YBX1, YBX3, YWHAB, YWHAE, YWHAH, YWHAQ, YWHAZ, ZNF664

Down-regulated or lower (498):
ABCF3, ABHD2, ABTB2, ACLY, ACSF2, ACSL5, ACTB, ACTG1, ACTN1, ACTN4, ACTR1A, ACVR1, ADGRF1, AGFG2, AGO2, AGR2, AHNAK2, AIDA, ALAS1, ALDH1A3, ALDH2, ALDOA, ALG12, AMIGO2, ANKRD30BL,
ANP32A, ANXA10, ANXA3, ANXA6, AP3D1, AREG, ARF3, ARFGAP1, ARFIP2, ARHGAP23, ARHGEF18, ASPH, ATOSB, ATP2A2, ATP5F1A, ATP5F1B, ATP6AP1, ATP6V0A1, ATP6V0D1, ATP9A, ATXN7L3, B3GALT5, B4GALT3, BAIAP2, BCAP31,
BCAR1, BCAR3, BCL2L1, BEX3, BHLHE40, BNIP3L, BRD2, BZW1, C2CD4A, C6orf47, CACYBP, CANX, CAPN2, CAPN8, CAPNS1, CAPRIN1, CARD11, CCN1, CCT7, CD164, CD24, CD44, CD63, CD68, CDC34,
CDC42, CDC42EP2, CDK2AP2, CDKN1A, CDKN2B, CEP170, CERK, CHPF, CITED4, CLCN7, CLIP4, CLN6, CLNS1A, CLSTN3, CMTM4, CNN2, CNOT12, COPA, COPB2, COPG1, CORO1A, CRELD2, CST6, CTSH, CXCL5,
CYBA, CYFIP1, CYP24A1, DAD1, DAP, DAPK1, DBN1, DCP2, DDIT4, DDX3X, DEDD2, DERL1, DGAT1, DHRS3, DNAJB11, DNAJC10, DOLPP1, DSC2, DUSP3, DUSP5, DYNC1LI2, EEF1A1, EEF1G, EEIG1, EHD2,
EHF, EIF3A, EIF4A2, EIF4B, EIF4EBP1, EIF4G1, ELOVL1, ENC1, ENO1, ENOPH1, EPAS1, EPHA2, ERCC1, ERLIN2, ERO1A, ESRP2, ESYT1, EZR, F3, FA2H, FAM168B, FAM89B, FARSA, FASN, FDFT1,
FERMT2, FHL2, FHL3, FICD, FLNB, FOSL2, FOXL1, FXYD5, FZD2, G6PD, GABARAP, GABARAPL1, GALE, GALNT3, GARS1, GDF15, GDI1, GFPT1, GFUS, GGT1, GJB1, GMDS, GMPPA, GMPPB, GNAI2,
GNPDA1, GOLGA4, GPRC5C, GRINA, GRN, GSPT2, HCCS, HERPUD1, HID1, HIF1A, HIPK3, HK1, HKDC1, HM13, HMGA1, HMGA2, HMGN2, HOXB9, HPCAL1, HS3ST1, HSD17B4, HSP90B1, HSPA1A, HSPA5, HSPH1,
HYOU1, IBTK, IER2, IFRD1, IGFBP7, INSIG1, IP6K2, ISOC2, ITGA2, ITGA3, ITGB1, ITGB1P1, ITGB6, IVNS1ABP, KCNN4, KDM4A, KDM5B, KIF13B, KIF1A, KIFC3, KLHL5, KPNA2, KRT14, KRT16, KRT5,
KRT6A, KRT7, LAMA3, LAMA5, LAMB1, LAMB2, LAMB3, LASP1, LEPROTL1, LGALS1, LGALS3BP, LIPA, LRP10, LTAP1, LTBP3, LYPLA2, M6PR, MACF1, MAFK, MAGED1, MALL, MANF, MAP7D1, MAPK14, MBP,
MBTPS1, MCCC1, MCFD2, MCRIP1, MET, MGLL, MIA2, MICA, MIF, MORF4L2, MPST, MROH6, MRPL27, MRPS12, MSN, MSTO1, MT-ATP6, MT-CO1, MT-CYB, MT-ND4, MT-ND4L, MT-ND5, MTAP, MTFP1, MTPN,
MUC20, MVP, MXD4, MYL9, NANS, NAPA, NARS1, NBR1, NCEH1, NCOA4, NDRG1, NDST1, NDUFA6, NECTIN3, NEU1, NHERF2, NONO, NPC2, NSF, NUCB1, NUCB2, OS9, OTUB1, P4HB, PAK4,
PARD6B, PBXIP1, PC, PCGF2, PDIA3, PDIA4, PEA15, PEG10, PERP, PFKFB3, PFN2, PGAP3, PGK1, PGM1, PHF1, PIK3R3, PIP4K2B, PIP5K1A, PJA2, PKM, PLAU, PLEKHB2, PLEKHM1, PLIN3, PLPP5,
POLD4, POMGNT1, PPIB, PPP1R2, PPP1R9B, PPP2R1A, PPP2R5D, PREB, PRKAR1A, PRRC1, PRSS22, PRSS23, PRSS8, PSAP, PSMB5, PSMC4, PSMD2, PTOV1, PXN, QSOX1, RAB11FIP1, RAB1A, RAB1B, RABAC1, RAC2,
RBM3, RBPMS, RDH10, REXO2, RGL2, RHOF, RIDA, RNASEK, RNF181, RNF5, RRAGA, RSU1, RTL8C, S100A16, S100A2, SARAF, SARS1, SCAND1, SCRN1, SDF2L1, SEC13, SEC14L1, SEC23A, SEC24C, SEC61A1,
SEL1L, SELENOI, SELENOS, SELENOT, SEMA4B, SEMA7A, SENP2, SERP1, SH2D3A, SH3BGRL3, SHMT2, SIAH2, SIL1, SIRT2, SLC16A3, SLC16A5, SLC1A1, SLC1A5, SLC25A5, SLC2A1, SLC33A1, SLC35B1, SLC39A10, SLC39A7, SLC50A1,
SLC52A2, SMAD3, SMIM29, SND1, SOX4, SPAG9, SPDEF, SPNS1, SPNS2, SQSTM1, SRP68, SRPRB, SSR1, SSR2, SSR4, STARD10, STARD4, STEAP3, STEEP1, STT3B, STXBP2, SUCO, SUDS3, SUMF2, SUN1,
SURF4, TACSTD2, TAGLN2, TBC1D17, TFG, TFPI, TGFA, TGFB1, TGM2, THRA, TIMM17B, TJP2, TM4SF1, TM4SF4, TM7SF2, TM9SF3, TMED2, TMED4, TMEM125, TMEM132A, TMEM184A, TMEM59, TMEM86A, TNFRSF1A, TNFRSF21,
TOLLIP, TOM1, TOMM70, TOP1, TPM2, TPRG1L, TRAM1, TRIM16, TRIM27, TRIR, TRNP1, TRPC4AP, TSPAN1, TSPAN6, TST, TTYH3, TUBB3, TUBG1, TVP23B, TWF2, U2AF2, UBE2J1, USP22, VCP, VDAC1,
VEGFA, VGLL1, VIM, VPS28, WBP1, WBP2, WDR6, WFS1, WIPI1, WLS, WNT7A, WNT7B, XBP1, YIF1B, YIPF3, YIPF6, YTHDF1, YWHAG, ZBTB7B, ZDHHC7, ZFHX3, ZFP36L1, ZYX

Gene set: EHF Calu-3 knockdown GSE63397
Study: GSE63397
